Gene set: CPC006 U937 6H-tpca-1-10.0
Species: Homo sapiens
Database: Enrichr library LINCS L1000 Chem Pert
Set type: genes differentially expressed after treatment with a drug or compound
Resource: https://clue.io/

Up-regulated or higher (63):
- FAM234B (family with sequence similarity 234 member B)
- TM4SF1 (transmembrane 4 L six family member 1)
- IGHM (immunoglobulin heavy constant mu)
- CD6 (CD6 molecule)
- NPBWR2 (neuropeptides B and W receptor 2)
- ADH5 (alcohol dehydrogenase 5 (class III), chi polypeptide)
- ASB4 (ankyrin repeat and SOCS box containing 4)
- ABR (ABR activator of RhoGEF and GTPase)
- DDR2 (discoidin domain receptor tyrosine kinase 2)
- CTSZ (cathepsin Z)
- SNCA (synuclein alpha)
- KIAA0894
- PKP3 (plakophilin 3)
- TAOK2 (TAO kinase 2)
- GCLC (glutamate-cysteine ligase catalytic subunit)
- EIF5A (eukaryotic translation initiation factor 5A)
- ZNF10 (zinc finger protein 10)
- MARS1 (methionyl-tRNA synthetase 1)
- PKLR (pyruvate kinase L/R)
- TGM2 (transglutaminase 2)
- TBC1D1 (TBC1 domain family member 1)
- KCNK5 (potassium two pore domain channel subfamily K member 5)
- DENR (density regulated re-initiation and release factor)
- GRID2 (glutamate ionotropic receptor delta type subunit 2)
- ADSL (adenylosuccinate lyase)
- ITGB6 (integrin subunit beta 6)
- BAHCC1 (BAH domain and coiled-coil containing 1)
- ARHGAP33 (Rho GTPase activating protein 33)
- AURKB (aurora kinase B)
- CLCNKB (chloride voltage-gated channel Kb)
- LHX1 (LIM homeobox 1)
- GPER1 (G protein-coupled estrogen receptor 1)
- COQ8A (coenzyme Q8A)
- SLC35A1 (solute carrier family 35 member A1)
- KATNA1 (katanin catalytic subunit A1)
- HADH (hydroxyacyl-CoA dehydrogenase)
- IFT122 (intraflagellar transport 122)
- CGREF1 (cell growth regulator with EF-hand domain 1)
- LSM14A (LSM14A mRNA processing body assembly factor)
- RARB (retinoic acid receptor beta)
- CLEC7A (C-type lectin domain containing 7A)
- C6orf62 (chromosome 6 open reading frame 62)
- ANGEL2 (angel homolog 2)
- MPZL1 (myelin protein zero like 1)
- ARHGAP32 (Rho GTPase activating protein 32)
- VAPB (VAMP associated protein B and C)
- BRF2 (BRF2 general transcription factor IIIB subunit)
- CCKBR (cholecystokinin B receptor)
- UBE2L6 (ubiquitin conjugating enzyme E2 L6)
- NTRK2 (neurotrophic receptor tyrosine kinase 2)
- GABBR1 (gamma-aminobutyric acid type B receptor subunit 1)
- ADAM23 (ADAM metallopeptidase domain 23)
- EIF3M (eukaryotic translation initiation factor 3 subunit M)
- GAP43 (growth associated protein 43)
- FRY (FRY microtubule binding protein)
- HBB (hemoglobin subunit beta)
- PPM1H (protein phosphatase, Mg2+/Mn2+ dependent 1H)
- HAX1 (HCLS1 associated protein X-1)
- SHTN1 (shootin 1)
- FZD1 (frizzled class receptor 1)
- OGG1 (8-oxoguanine DNA glycosylase)
- ITGA5 (integrin subunit alpha 5)
- SOX11 (SRY-box transcription factor 11)

Down-regulated or lower (69):
AAGAB, AAK1, ABCF3, ADAMTS8, AHCYL2, AKR1C1, AMZ2, ANKRD12, ANO10, AQP1, ARF6, ARFIP1, ARHGAP35, ARL6IP4, ATP6V1D, BEX4, BID, BMP15, CASP2, CBLB, CD4, CDK6, CENPC, CNOT3, CNOT8,
COASY, CSTF1, CYP3A43, DDX6, DICER1, DST, EFCAB11, EIF4EBP1, EML3, EPAS1, FBN1, FBP2, G6PC2, GAR1, GJB3, GRN, GYS1, HFE, HOXA10, HSPA1A, HSPH1, IGHM, JPT2, KIR3DL1, LPGAT1,
MAN2B1, MELK, NET1, NRAS, NRG1, NUP160, PPP1R17, PRLH, RFX5, SMARCD2, TNFRSF4, TRAM2, TRIB1, VPS26C, XBP1, ZNF586, ZNF821, ZNF83, ZNF862
